Organism: Homo sapiens
Source: Enrichr library LINCS L1000 Chem Pert
Set type: genes differentially expressed after treatment with a drug or compound
Resource: https://clue.io/

Up-regulated or higher (75):
- ABCC6 (ATP binding cassette subfamily C member 6)
- ADH5 (alcohol dehydrogenase 5 (class III), chi polypeptide)
- ANAPC5 (anaphase promoting complex subunit 5)
- APOBEC3A (apolipoprotein B mRNA editing enzyme catalytic subunit 3A)
- APOBEC3B (apolipoprotein B mRNA editing enzyme catalytic subunit 3B)
- APOE (apolipoprotein E)
- ARTN (artemin)
- CBLL1 (Cbl proto-oncogene like 1)
- CCNA2 (cyclin A2)
- CDC42BPA (CDC42 binding protein kinase alpha)
- CEP104 (centrosomal protein 104)
- COMT (catechol-O-methyltransferase)
- COQ8A (coenzyme Q8A)
- CRH (corticotropin releasing hormone)
- CYP1A2 (cytochrome P450 family 1 subfamily A member 2)
- CYP2E1 (cytochrome P450 family 2 subfamily E member 1)
- CYTH2 (cytohesin 2)
- DBH (dopamine beta-hydroxylase)
- DCAF11 (DDB1 and CUL4 associated factor 11)
- DDR2 (discoidin domain receptor tyrosine kinase 2)
- DLGAP2 (DLG associated protein 2)
- DOCK9 (dedicator of cytokinesis 9)
- DPT (dermatopontin)
- DST (dystonin)
- DUSP6 (dual specificity phosphatase 6)
- EEIG1 (estrogen-induced osteoclastogenesis regulator 1)
- EHD2 (EH domain containing 2)
- ERG (ETS transcription factor ERG)
- GABBR2 (gamma-aminobutyric acid type B receptor subunit 2)
- GFPT1 (glutamine--fructose-6-phosphate transaminase 1)
- GRID2 (glutamate ionotropic receptor delta type subunit 2)
- IFRD1 (interferon related developmental regulator 1)
- IGHM (immunoglobulin heavy constant mu)
- IL17RC (interleukin 17 receptor C)
- INO80B (INO80 complex subunit B)
- KCND2 (potassium voltage-gated channel subfamily D member 2)
- KDM6A (lysine demethylase 6A)
- KLHL20 (kelch like family member 20)
- KPNB1 (karyopherin subunit beta 1)
- KRT31 (keratin 31)
- LOXL1 (lysyl oxidase like 1)
- MAP2K2 (mitogen-activated protein kinase kinase 2)
- MEIS3P1 (Meis homeobox 3 pseudogene 1)
- MTMR7 (myotubularin related protein 7)
- NBR1 (NBR1 autophagy cargo receptor)
- NCR1 (natural cytotoxicity triggering receptor 1)
- NCR3 (natural cytotoxicity triggering receptor 3)
- NOTCH1 (notch receptor 1)
- NPAS1 (neuronal PAS domain protein 1)
- ODAD2 (outer dynein arm docking complex subunit 2)
- OR7C1 (olfactory receptor family 7 subfamily C member 1)
- OXA1L (OXA1L mitochondrial inner membrane insertase)
- PHC1 (polyhomeotic homolog 1)
- POLR1HASP (POLR1H antisense, pseudogene)
- PPFIBP1 (PPFIB scaffold protein 1)
- PPFIBP2 (PPFIB scaffold protein 2)
- PPID (peptidylprolyl isomerase D)
- PPP2R5B (protein phosphatase 2 regulatory subunit B'beta)
- RBM15B (RNA binding motif protein 15B)
- RETREG2 (reticulophagy regulator family member 2)
- SASH3 (SAM and SH3 domain containing 3)
- SNCA (synuclein alpha)
- TADA3 (transcriptional adaptor 3)
- ZNF365 (zinc finger protein 365)
- ZNF839 (zinc finger protein 839)
- ZNF84 (zinc finger protein 84)
- ZNF93 (zinc finger protein 93)
- ZNHIT1 (zinc finger HIT-type containing 1)
- ZNRF4 (zinc and ring finger 4)
- ZP2 (zona pellucida glycoprotein 2)
- ZPBP (zona pellucida binding protein)
- ZRSR2 (zinc finger CCCH-type, RNA binding motif and serine/arginine rich 2)
- ZSCAN12 (zinc finger and SCAN domain containing 12)
- ZYX (zyxin)
- ZZEF1 (zinc finger ZZ-type and EF-hand domain containing 1)

Down-regulated or lower (71):
- ANKRA2 (ankyrin repeat family A member 2)
- ABCA6 (ATP binding cassette subfamily A member 6)
- CLDN7 (claudin 7)
- ABHD6 (abhydrolase domain containing 6, acylglycerol lipase)
- DDX18 (DEAD-box helicase 18)
- JPT2 (Jupiter microtubule associated homolog 2)
- DPYSL3 (dihydropyrimidinase like 3)
- RAC2 (Rac family small GTPase 2)
- ABCA5 (ATP binding cassette subfamily A member 5)
- ATP11A (ATPase phospholipid transporting 11A)
- CARMIL1 (capping protein regulator and myosin 1 linker 1)
- ME2 (malic enzyme 2)
- AHNAK (AHNAK nucleoprotein)
- PTPN1 (protein tyrosine phosphatase non-receptor type 1)
- CITED2 (Cbp/p300 interacting transactivator with ED-rich tail 2)
- CHMP1B (charged multivesicular body protein 1B)
- EHHADH (enoyl-CoA hydratase and 3-hydroxyacyl CoA dehydrogenase)
- SMNDC1 (survival motor neuron domain containing 1)
- FAM149B1 (family with sequence similarity 149 member B1)
- BCR (BCR activator of RhoGEF and GTPase)
- ARID5B (AT-rich interaction domain 5B)
- CA4 (carbonic anhydrase 4)
- HLA-DMA (major histocompatibility complex, class II, DM alpha)
- BZW1 (basic leucine zipper and W2 domains 1)
- C2 (complement C2)
- HNRNPAB (heterogeneous nuclear ribonucleoprotein A/B)
- HCG4 (HLA complex group 4)
- ABHD2 (abhydrolase domain containing 2, acylglycerol lipase)
- BCLAF1 (BCL2 associated transcription factor 1)
- ATP2B3 (ATPase plasma membrane Ca2+ transporting 3)
- GOLGA1 (golgin A1)
- ATXN2L (ataxin 2 like)
- LAMP5 (lysosome associated membrane protein 5)
- LPGAT1 (lysophosphatidylglycerol acyltransferase 1)
- ALDH1B1 (aldehyde dehydrogenase 1 family member B1)
- MTCL1 (microtubule crosslinking factor 1)
- ATP2C1 (ATPase secretory pathway Ca2+ transporting 1)
- CEP135 (centrosomal protein 135)
- CACNG5 (calcium voltage-gated channel auxiliary subunit gamma 5)
- CHAT (choline O-acetyltransferase)
- EIF4E2 (eukaryotic translation initiation factor 4E family member 2)
- FAM153A (family with sequence similarity 153 member A)
- URI1 (URI1 prefoldin like chaperone)
- EDEM3 (ER degradation enhancing alpha-mannosidase like protein 3)
- CTBP2 (C-terminal binding protein 2)
- ARRB2 (arrestin beta 2)
- AKR1B1 (aldo-keto reductase family 1 member B)
- CCL5 (C-C motif chemokine ligand 5)
- CACNB1 (calcium voltage-gated channel auxiliary subunit beta 1)
- SH3BP5 (SH3 domain binding protein 5)
- CHD8 (chromodomain helicase DNA binding protein 8)
- AMACR (alpha-methylacyl-CoA racemase)
- EHMT1 (euchromatic histone lysine methyltransferase 1)
- DOCK5 (dedicator of cytokinesis 5)
- HDAC6 (histone deacetylase 6)
- ALX3 (ALX homeobox 3)
- DPP6 (dipeptidyl peptidase like 6)
- LDAH (lipid droplet associated hydrolase)
- LINC01565 (long independently transcribed non-coding RNA 1565)
- NIPSNAP2 (nipsnap homolog 2)
- AQP1 (aquaporin 1 (Colton blood group))
- CNPY2 (canopy FGF signaling regulator 2)
- CHI3L1 (chitinase 3 like 1)
- CXCR5 (C-X-C motif chemokine receptor 5)
- BHLHE40 (basic helix-loop-helix family member e40)
- CCR9 (C-C motif chemokine receptor 9)
- FGF5 (fibroblast growth factor 5)
- CHMP6 (charged multivesicular body protein 6)
- CDC40 (cell division cycle 40)
- CLN8 (CLN8 transmembrane ER and ERGIC protein)
- BTG3 (BTG anti-proliferation factor 3)

Gene set: CPC006 HA1E 6H-BRD-K53414658-10.0
